Gene set: CPC006 SKM1 6H-le 135-20.0
Species: Homo sapiens
Database: Enrichr library LINCS L1000 Chem Pert
Set type: genes differentially expressed after treatment with a drug or compound
Resource: https://clue.io/

Up-regulated or higher (98):
C2CD5, HNRNPD, EIF5B, LOC100170939, CDHR1, AFTPH, ALPK3, SNCA, NEMP1, CREB1, KLHL26, CD33, ABR, CNTNAP2, CYP2E1, CYP1A2, MAIP1, DCLK1, ATP6V1C1, RPAP1, ADCY2, GABRG2, BAP1, C5, NOC2L,
UBQLN2, ALOX5AP, ANXA2P1, RPA2, PPP2R5D, BTF3P11, ENPP1, COQ8B, TP53, ALDOC, UCP3, GYS1, CNKSR1, DNMT1, SMYD3, GPER1, DRD2, AKR1C2, CD4, DNAJC6, KCND3, TRIM13, XK, DDX31, CDH3,
CH25H, PPID, PTPRF, ASRGL1, ATN1, COL8A2, ALPG, EFNB2, B4GALT7, ANKRA2, RRP8, METTL4, ANXA2P2, CDC14A, IDUA, CD3G, POLD4, NALF2, DPT, IRS4, KRT18, GRID2, CAV2, KCNJ16, PPFIBP1,
ADCYAP1, ZWINT, HEMK1, CORT, CBX8, ARMH3, ERLIN1, ALDH7A1, JUN, CDC14B, DKFZP434A062, ETV2, NPRL2, MVB12B, TPI1, SPICE1, DCAF10, SFRP1, ADH5, PTGDR, CBLL1, CYB561, ITGB1BP2

Down-regulated or lower (55):
ACTR5, ADAMTS7, AFM, AKR7A3, ATP5MG, ATP5MJ, B4GALT4, BAD, BCAR3, BCL2, BCL7A, BTG4, C6orf62, CALU, CCDC59, CCNH, CDK10, CENPS, CEP57, CHAT, COG7, CRB1, CTTN, DAG1, DAXX,
DDX10, DENND3, ECEL1, EGFR, EPHA4, FLAD1, FPGS, GAPDH, GART, GATA3, GRK3, ITIH4, KCNJ12, LPGAT1, MICALL1, NPR2, NR0B1, NR0B2, PRCP, PRKAR1A, PTPN6, PYCR1, QTGAL, SLC35F6, TLR4,
TRIM38, UBE3C, ZNF821, ZNF83, ZNF862
